C7ORF50
Homo sapiens, Enrichr library LINCS L1000 CRISPR KO Consensus Sigs

Set type: genes differentially expressed after knockdown, knockout, mutation or overexpression of the named gene
Resource: https://maayanlab.cloud/sigcom-lincs/#/Download

Up-regulated or higher (248):
CYP1B1, SERPINB9, ECI1, SPARCL1, ABCA8, PMP22, AKR7A3, BAD, GUSB, FADS2, HELLS, CDCA4, TYROBP, REX1BD, SPON2, IMPA2, TPSB2, TGFBI, FLNC, NELFB, RNF167, TSPAN13, AKR7A2, IGFBP1, RAMP1,
REG3A, FCGRT, HPGD, MB, PAGE4, PDGFRL, GTSE1, ISYNA1, ZBTB18, G6PD, BTK, HERPUD1, LY86, CLEC3B, REG1B, IFITM1, SLC16A6, PRR5, ENO3, ZBTB20, POLE2, SAMSN1, KRT2, PDLIM3, NPY1R,
MAGED1, TMEM106B, CYP3A4, COXFA4, HOPX, SPCS3, MCOLN1, PLK1, ALDH3A1, CYP27A1, CST6, PTPA, CPA3, EPHX1, C4BPA, HMG20B, SFN, MYL1, IGFBP4, SYNM, AKAP7, DEGS1, OLFM4, SLC29A1, CENPU,
GPM6B, PLIN2, DEFA5, SLC25A11, EIF1AY, LTF, TFPI, RPA1, SPINK2, CXCL14, MYBPC1, CD84, CASQ2, SEMA4C, ATP5F1D, NES, PTGDS, CHMP6, KLRK1, NMU, NUCB1, MICU2, BMP4, KLHDC3, FIS1,
CTSW, HMGCS1, CCL21, AMD1, PTP4A3, SERPINF1, RRAGA, DHCR7, LSM5, P2RY14, NETO2, CDC42EP4, EMP3, KDM5D, SLC5A6, NUSAP1, LPAR1, TECR, TMEM158, GSTT1, CSF2RB, CYP51A1, GRB14, BIRC5, PLA2G2A,
SLC75A1, TTN, MAOA, CKM, CCL19, LYZ, EFHD2, DVL1, MRPL12, REG1A, PLA1A, METRN, PPA2, DSG1, VDAC3, CLU, PLN, SCAMP4, ACTC1, DES, COCH, QDPR, ABHD17A, PDLIM5, EFNB2,
TNC, ITGA7, IGFBP6, GUCY1A1, HSPB8, DCXR, DNAJA3, COL6A2, GNA11, CD36, REEP1, FADS1, MCM5, ABCA2, TIMP1, GSTA4, SCD5, KANK1, IGF1, SLN, TNNI2, GNG10, AKT1, MYO1F, A2M,
GGCT, FABP7, NFIB, KRT1, ECM1, GNG12, NDUFA3, CCNF, ST3GAL5, RNASE1, TPSAB1, MGP, ADH1B, RPS4Y1, FRZB, TGFB1, TGFB1I1, CST3, ZNF589, FASN, FOXM1, APOD, SDC3, ALDH2, LMO3,
CILP, IL7R, FSTL1, TMSB15A, DPM3, CDC20, HMGB3, MS4A1, C1R, THAP7, IFI6, RNASE6, CD320, HAUS3, GEM, JCHAIN, APMAP, KANK2, PRKAR1A, HMGB2, ACSL5, NPY, NUDT9, TNNT3, LDOC1,
CD209, CENPT, RUFY3, KLHL41, PRDX2, NEK2, HERC5, SUB1, TK1, DDX3Y, EML3, LGALS1, SMTN, IRF8, SLC37A4, DKK1, SDF4, STAB1, EEF1A2, NOSIP, MCM6, UGDH, BSG

Down-regulated or lower (244):
ABLIM1, ACTA2, ACTR2, ACVR1B, ADAM10, ADD3, ADM, AGPS, AKAP8, AKIRIN1, AKR1C3, ALB, ALDH3B1, ANTXR1, ANXA1, ARHGEF3, ASCL1, ATF3, ATP6V1B1, AUTS2, AZIN1, B3GNT2, BAG3, BAMBI, BCAT1,
BEX1, BEX4, BHLHE41, BTG2, CA2, CALB1, CAMK2N1, CANX, CARMIL1, CCDC6, CCN2, CD200, CD55, CDKN1A, CEACAM6, CEMIP, CLCA4, CLDN10, CLIC5, COG7, COL10A1, COL11A1, COPA, CPD, CRK,
CTSZ, CXCL8, CYP4B1, DAZAP2, DCTN4, DDX21, DEFB1, DHRS2, DNAJA1, DNAJC6, DPYD, EDN1, EGR1, EHD3, EIF2S3, EIF3A, EIF5, ELL2, EMP1, EMX2, EPAS1, ESRP1, EXOC5, FAIM, FBN1,
FDX1, FOLR1, FOSL2, FOXG1, FRMD4B, GAB2, GALNT14, GASK1B, GBP2, GCH1, GDI2, GLUD2, GNA13, GNAS, GNS, GRAMD2B, HACD3, HOXB7, HSD11B2, HSP90AA1, HSPA1A, HSPD1, HSPH1, IFI16, IL6ST,
INAVA, INHBA, IRF1, ITM2C, IVNS1ABP, KDM5B, KLF4, KLF6, KLF9, KLK10, KLK6, KPNA4, KRT13, KRT14, KRT23, KRT6A, KRT7, LAMB3, LAMC2, LARP1, LIMK2, LZTS3, MAFF, MAGEA12, MAGEA3,
MAGEA6, MAL, MARCKS, MCL1, MED6, MFAP5, MMP10, MRPL18, MTX2, MUC16, MUC4, MVP, MXI1, MYO1B, MYRF, NAPG, NEBL, NFKBIA, NMD3, NOLC1, NPR1, OGA, OSBPL1A, PABPC3, PAN2,
PEG3, PER1, PER2, PFKP, PI3, PIP4K2C, PLAUR, PLCB1, PLK3, PMAIP1, PODXL, PPP1R15A, PPP1R16B, PPP2CB, PRNP, PRSS21, PTGER4, PTPN14, RAB11FIP1, RAB1A, RALB, RANBP9, RAP1B, RBMS1, RCAN1,
REEP5, RGCC, RHCG, RIPK2, RMND1, RPS6KA2, RRS1, RSL1D1, RTCA, S100P, SCARB2, SCGB2A1, SCNN1A, SELENOT, SERPINA5, SERPINB1, SGK1, SIK1, SLC2A10, SLC2A3, SLC31A2, SLC38A2, SLC9D1, SLPI, SORL1,
SPRED2, SPRR1B, SPRR3, SS18, STAR, STN1, SYT1, TARBP1, TFDP1, TFDP2, TGFBR2, TGIF2, THBS1, THBS2, TM4SF1, TMEFF1, TMPRSS4, TNFAIP3, TNFSF10, TOX, TPM4, TRAK1, TRAM1, TREM1, TRIM29,
TWSG1, TXLNA, UBR5, VAT1, VNN1, WASF2, WIPI1, WNK1, WT1, WWC1, YIPF5, YPEL5, YWHAZ, ZBED2, ZC3H12A, ZC3H7A, ZMAT3, ZNF165, ZNF395
